Organism: Homo sapiens
Source: CM4AI KOLF21J CRISPRi Gene Perturbation Atlas, Harmonizome

Up-regulated genes (263):
NCMAP, C1QTNF3, SPNS2, OR4D1, CIMIP2C, DCAF8L2, CENPQ, GRIN1, NAPSA, NT5C3A, TCF21, MYF6, NRGN, TMEM132D, OR2AG1, CXCL13, FKBP6, RTL8C, SMAP2, RPA4, CRHBP, MRPS25, SLC19A2, RGR, A1CF,
S100A6, STMND1, LRRTM2, CDRT15L2, SERPINE1, RNF222, DEPDC7, GCN1, SLC25A34, COL11A2, TRIM16, PTGR3, F11, C1orf162, GLIPR1, MLN, C17orf100, THEMIS, DNAJC5G, RGCC, POMC, ASCL2, HELB, CTF1, LCN2,
SLC44A2, KLK4, FAM131C, MB, ARMH3, FAM168A, CDH22, CLDN22, OR2A7, SERPINA3, VTN, PTGFR, WAC, KASH5, CSF1R, KLF5, RBKS, BTBD17, CLEC1A, ZNF683, NDP, OR1I1, GAGE10, ADAT3, AP4B1,
SCARF1, CD14, LHX1, RFPL2, RAI14, KCNG2, DHRS7, DHRS9, PIK3R6, ALLC, DENND6B, PODN, GUCA1C, PRSS22, TSPAN1, MLF1, CD53, ENPP6, SEL1L2, TMEM120B, NCAN, SPACA9, MOGAT3, ALAS2, FGF10,
TPTE2, KRTAP5-11, TAS2R46, GET4, SCGB3A1, RIBC1, HLX, FOXG1, DNAJB2, SLC2A2, PLEK2, VSX1, PNPT1, SNRPF, KCNF1, SUFU, RPP30, QARS1, MTNR1B, SPINT4, GP1BA, UBE2U, HORMAD1, CSGALNACT1, THTPA,
ZNF441, ALDH8A1, PAEP, MRC1, RUSC2, CALHM3, TRPV3, C20orf203, MYOC, WWC1, CD33, KRT20, GSTT2B, TRIM29, FBXW10B, ALDOB, SPACA1, SLC22A7, CCL5, STXBP1, PDCD2, SLC39A5, GREP1, DPEP2, CNTNAP4,
A3GALT2, MS4A3, ANGPTL8, ZNF229, TFCP2, DNAH12, WNT8A, SH3TC2, MC5R, IL36R, DSP, SHC2, MAFB, PAX6, NR1D1, CNTROB, LPGAT1, CRB1, C11orf86, ANGPTL5, PAX5, TMEM150A, SLC6A12, PGA5, PTCH2,
OR3A1, ACKR1, JUNB, TMEM151A, HES2, SLC5A7, PPP1R15A, B3GALT5, CFAP210, ALX4, C10orf67, CLDN2, SLC31A2, ERN1, MAMLD1, FAM167A, REXO2, ICAM5, UPK3A, PTPRQ, ALDH3A1, CSTL1, APOA1, TM4SF20, FKBP1C,
KCNC2, C5orf15, C19orf38, SPHK1, GOLGA6L7, GPRIN2, ABLIM3, ERFE, TRPV2, TNS4, TTL, DRD4, MAP3K7CL, TLR8, BLNK, IL5RA, NACA2, PCOLCE, SLC35D3, MINAR2, WDR27, ST6GALNAC1, RPL3L, ATOH7, ZNF284,
PGR, UGT2A1, EGFLAM, OOSP3, TTLL9, ITGAD, OR14A16, CLEC4C, UGT1A8, GDF6, C5AR2, PDE1B, LIMK1, SERPINA12, GRAPL, TROAP, KAT6B, TMEM88, RAD9B, POU4F1, PECAM1, ABCA12, HIGD1C, SLC25A45, TRPC5OS,
METTL16, TM4SF1, HCRT, BSX, IGFBP2, OTULINL, STEAP1, ZNF81, LRRC31, NANOGNB, HSD3B2, FCN3, GOLGA8T

Silenced gene: TLCD1
